Organism: Homo sapiens
Source: Enrichr library LINCS L1000 Chem Pert
Set type: genes differentially expressed after treatment with a drug or compound
Resource: https://clue.io/

Up-regulated or higher (91):
- TMEM144 (transmembrane protein 144)
- GPRASP3 (G protein-coupled receptor associated sorting protein family member 3)
- GYG2 (glycogenin 2)
- AMACR (alpha-methylacyl-CoA racemase)
- NCR3 (natural cytotoxicity triggering receptor 3)
- BBIP1 (BBSome interacting protein 1)
- MTMR7 (myotubularin related protein 7)
- CCNC (cyclin C)
- CASQ2 (calsequestrin 2)
- ELK4 (ETS transcription factor ELK4)
- KLHL20 (kelch like family member 20)
- BBS10 (Bardet-Biedl syndrome 10)
- TCF3 (transcription factor 3)
- OLFML2B (olfactomedin like 2B)
- CCDC7 (coiled-coil domain containing 7)
- ZFAND5 (zinc finger AN1-type containing 5)
- KRIT1 (KRIT1 ankyrin repeat containing)
- ANAPC5 (anaphase promoting complex subunit 5)
- LDB3 (LIM domain binding 3)
- ADAMTS8 (ADAM metallopeptidase with thrombospondin type 1 motif 8)
- HLA-DRA (major histocompatibility complex, class II, DR alpha)
- MPP3 (MAGUK p55 scaffold protein 3)
- AKT1 (AKT serine/threonine kinase 1)
- PSMA7 (proteasome 20S subunit alpha 7)
- NPAS2 (neuronal PAS domain protein 2)
- CTRB2 (chymotrypsinogen B2)
- GNAI3 (G protein subunit alpha i3)
- DCN (decorin)
- ADRA1A (adrenoceptor alpha 1A)
- DPF2 (double PHD fingers 2)
- CCND2 (cyclin D2)
- MT1G (metallothionein 1G)
- HOOK2 (hook microtubule tethering protein 2)
- PPP1R12B (protein phosphatase 1 regulatory subunit 12B)
- NUBP2 (NUBP iron-sulfur cluster assembly factor 2, cytosolic)
- KCNJ12 (potassium inwardly rectifying channel subfamily J member 12)
- NPR2 (natriuretic peptide receptor 2)
- KLK13 (kallikrein related peptidase 13)
- ARHGAP22 (Rho GTPase activating protein 22)
- ATP2A3 (ATPase sarcoplasmic/endoplasmic reticulum Ca2+ transporting 3)
- LOC100170939
- DICER1 (dicer 1, ribonuclease III)
- RBM42 (RNA binding motif protein 42)
- TM4SF1 (transmembrane 4 L six family member 1)
- DNPH1 (2'-deoxynucleoside 5'-phosphate N-hydrolase 1)
- DIPK2B (divergent protein kinase domain 2B)
- MSX1 (msh homeobox 1)
- NOX4 (NADPH oxidase 4)
- YRDC (yrdC N6-threonylcarbamoyltransferase domain containing)
- FBLN2 (fibulin 2)
- CHML (CHM like Rab escort protein)
- HCRTR2 (hypocretin receptor 2)
- DSP (desmoplakin)
- SLC25A46 (solute carrier family 25 member 46)
- CPA2 (carboxypeptidase A2)
- EFR3A (EFR3 homolog A)
- NPR3 (natriuretic peptide receptor 3)
- NRTN (neurturin)
- NBR1 (NBR1 autophagy cargo receptor)
- DYNC1LI2 (dynein cytoplasmic 1 light intermediate chain 2)
- TGDS (TDP-glucose 4,6-dehydratase)
- KCNJ3 (potassium inwardly rectifying channel subfamily J member 3)
- PPP2R5D (protein phosphatase 2 regulatory subunit B'delta)
- SLC35B1 (solute carrier family 35 member B1)
- METTL4 (methyltransferase 4, N6-adenosine)
- ZSCAN18 (zinc finger and SCAN domain containing 18)
- NRP1 (neuropilin 1)
- MEIS3P1 (Meis homeobox 3 pseudogene 1)
- ANGPT2 (angiopoietin 2)
- APMAP (adipocyte plasma membrane associated protein)
- COCH (cochlin)
- DLEC1 (DLEC1 cilia and flagella associated protein)
- LMX1B (LIM homeobox transcription factor 1 beta)
- ARHGAP19 (Rho GTPase activating protein 19)
- DEPTOR (DEP domain containing MTOR interacting protein)
- CDC14B (cell division cycle 14B)
- KNOP1 (lysine rich nucleolar protein 1)
- MAP2K2 (mitogen-activated protein kinase kinase 2)
- HIF3A (hypoxia inducible factor 3 subunit alpha)
- ASB4 (ankyrin repeat and SOCS box containing 4)
- L1CAM (L1 cell adhesion molecule)
- APOA1 (apolipoprotein A1)
- ITGA2B (integrin subunit alpha 2b)
- NR2F6 (nuclear receptor subfamily 2 group F member 6)
- TCF12 (transcription factor 12)
- C6orf62 (chromosome 6 open reading frame 62)
- COX7C (cytochrome c oxidase subunit 7C)
- TNFRSF25 (TNF receptor superfamily member 25)
- CBLB (Cbl proto-oncogene B)
- HSPG2 (heparan sulfate proteoglycan 2)
- RAB3GAP2 (RAB3 GTPase activating non-catalytic protein subunit 2)

Down-regulated or lower (130):
CALM1, ADH5, DKC1, SMC1A, MAIP1, EPHB3, DNAJC1, SCP2, ATXN7L1, HDAC6, BNIP3L, DUX1, CADM3, C5, ASIC3, SMIM8, AKR1C1, AMDHD2, CSPG5, ENGASE, ACO1, BSPRY, CCHCR1, GYS1, FAAP100,
TCERG1, CALML5, CLK4, RAB11B, DIAPH1, CTNND1, BCR, KLHL21, STAT3, CEP83, CENPC, CA4, HIPK1, MOG, CNOT4, HECW1, GPR65, COL14A1, ZNF821, SFN, HIKESHI, ASGR1, PHGDH, CLXN, SYNGR3,
CEP57, ZNF83, PRLH, PXDC1, PARP1, HSD17B11, CADM4, AMPD3, AURKA, ZMYM2, EGFR, CHMP6, RNF34, PAX8, HFE, ADD1, FOXG1, ZNF862, DDX19A, EGR1, ACKR5, HSPB7, IPO9, FAM53C, SGCB,
CASP5, MUC1, ALDH7A1, RSRP1, AP5S1, RPL37, APEH, MAPKAPK2, GOSR1, EIF3M, CST8, CPSF1, ANKRA2, LCOR, COASY, ACSL1, JADE2, TBP, HOXA2, COPA, ZNF586, GRM1, ABI2, NOSIP, ACOX3,
CROCC, EML3, KLF9, GLI2, RAB3GAP1, HEG1, GDPD5, TRIM13, PDX1, SORBS3, PTK2B, FBXL6, CAPRIN1, PRCP, RBM15B, FOXC2, TCEA2, METRN, HRH4, CEP85, PLEKHM1, P2RY13, OXA1L, COL8A2, DKK3,
PSMD2, ACAT1, RECK, GRB10, LHX1

Set: CPC013 SKB 24H-BRD-K87909389-10.0
